Gene set: HDAC1
Species: Homo sapiens
Database: Harmonizome dataset LINCS L1000 CMAP CRISPR Knockout Consensus Signatures
Description: histone deacetylase 1. Histone acetylation and deacetylation, catalyzed by multisubunit complexes, play a key role in the regulation of eukaryotic gene expression. The protein encoded by this gene belongs to the histone deacetylase/acuc/apha family and is a component of the histone deacetylase complex. It also interacts with retinoblastoma tumor-suppressor protein and this complex is a key element in the control of cell proliferation and differentiation. Together with metastasis-associated protein-2, it deacetylates p53 and modulates its effect on cell growth and apoptosis. [provided by RefSeq, Jul 2008] (NCBI Entrez Gene Database, 3065)
Link: https://ncbi.nlm.nih.gov/gene/3065
Set type: gene perturbation
Association: gene-gene associations by differential expression of gene A following perturbation of gene B
Measurement: gene expression by L1000 assay

Increased expression (250):
PPBP, WT1, GNAS, PRAME, PITX3, IFI6, MUC16, IFITM1, BCAT1, LAMP3, IFIT1, IFI44, XIC, PSIP1, ALDH5A1, IFI44L, HERC5, MYBL1, COQ8A, SLPI, SORL1, CLIC5, GRB7, CXCL2, FKBP11,
PI3, IFI27, ADAR, ANXA1, CALB1, CASP2, SPRR1B, PROM1, HTRA1, PRKCA, CHST11, KRT14, CLDN10, TAPBP, IFITM2, CXCL5, S100A9, SLC12A1, EHHADH, SLC6A14, ZYX, BPHL, TFPI2, S100A7, DNAJC10,
KDM3A, USP18, PAPSS2, TUBB2B, MRPS16, KLK10, COG7, TNFRSF10B, SRGN, ANO1, GABRP, CYP4F3, CIAO3, TOX, FOXG1, S100A8, HERC6, PPM1H, LYPD1, G6PC1, HAL, CXCL3, CDH2, BMP7, DEFB1,
TIMM9, PAH, PTHLH, KNG1, IFIH1, SMC1A, AQP9, CXCL1, STC2, CSF3R, TMEFF1, TREM1, CA12, SCGB1A1, SPRR3, CYP4A11, ZNF83, SPINK2, RAI14, OAS3, SHFL, CNIH3, BCL3, ACSF2, ERBB2,
PLEKHA5, VNN1, GAP43, SP100, MTR, MSX1, MMP10, FJX1, C5AR1, ATF5, ADAT1, DENND1B, OXTR, SUSD5, DLST, XPNPEP1, RHCG, MECOM, GSTK1, NCOA3, HSPA8, MSLN, GANAB, IFNAR1, LY6E,
FBXO11, SLC2A5, AGRN, MFAP3L, DDB2, ERAP1, MICAL3, LRRFIP1, AFM, TPP1, AQP3, EYA2, OAS2, CD96, MPDZ, IL2RG, RAB13, PPFIBP1, MMP16, AHCY, ATF4, FCN3, ZMYND8, CDC42BPA, MMP8,
ADO, USP25, DNAJC7, BRD4, SERPINB3, ZNF3, WIF1, PF4, BRD2, MAP9, NVL, FZD2, H2AC6, HEATR1, DAXX, FAM169A, IRF7, CTSD, PHACTR1, PPIP5K2, FABP5, CARM1, KDM5A, LEPROT, NRBF2,
CXCL8, SIRT3, SYT17, NPIPB3, SP110, MOCS1, SLC7A1, B4GALT5, PAPPA, NHS, AMIGO2, FNDC3B, GPC5, DDX11, TSPAN3, P3H4, PKD1P1, PDHX, LEPR, F9, ADD3, KLK8, DIRAS3, EMX2, USP6NL,
SEC14L1, NAP1L1, BBOX1, IFIT3, SCGB2A1, NPIPA1, MYH10, RUNX3, POLR3G, AKR1D1, STAT1, SLC1A1, PLAUR, ELF3, NPR3, RCAN1, GRN, IMPDH2, SLC2A2, HSPA5, BBX, SGPL1, TUBA1A, MX1, ESR1,
OAS1, LRP4, RNF125, NLGN1, MRC2, ZNF274, PTGES, NDE1, NCF2, WLS, RASGRP1, HOMER1, PSMB8, CTSW, ALDOB, SLC6A1, ITGB3, PRKCQ, ISG15, BAALC, PTCH1, CA3, CLEC2D, IFI16, FOXC1

Decreased expression (248):
MGP, SERPINF1, PLA2G2A, AKR1C1, MAP7, CXCL9, CPE, AKR1C2, LUM, LYZ, FCGBP, LSM5, PRDX2, S100A4, PLPP1, COL15A1, AKR1B10, RCAN2, TPSAB1, PHACTR2, MYH11, TBC1D9, GPX2, FGF13, MS4A6A,
PCP4, FGL2, CHKB, RNASE6, AKR1C3, TBX3, JCHAIN, ALDH1A1, HMGCS1, ADIRF, TMT1A, CD36, CXCL10, DUSP5, MT1E, CNN3, SPTSSA, SFRP1, TOX3, PPP3CA, DCN, NR4A1, PFKL, RGS5, TGFBI,
DIXDC1, HLA-DPA1, ANXA5, CD93, LTF, APOD, GPX3, CCL19, AXL, SDC2, NBL1, AZGP1, FBLN1, MDFIC, STAP2, GPX1, ADAMDEC1, MGST2, CLU, AGR2, FOXF1, FUCA1, LMO3, LIMCH1, MIR22HG,
GNG11, RBPMS, HSPB8, WTAP, TIMP3, PTPRN2, SKAP2, TMEM158, SMPDL3A, SPRED2, TXNDC9, ATG101, SPINK1, CDS1, CALD1, GNA11, CLCA1, MAOA, RARRES2, FCER1G, CTSH, PLVAP, KYNU, DES, CX3CR1,
CADM1, GSTT1, BAG2, COL14A1, SEPTIN10, EMP3, HHEX, ADAM9, AGT, IGFBP6, CNN1, SPARCL1, EAPP, CCN2, CRLF1, MSRB2, RAB4A, ADI1, SOWAHC, PGC, DYNLL1, BTG2, ODC1, RANBP1, GNAO1,
EPS8, INPP5A, PLN, BAD, MOB4, KRT8, NUPR1, FKBP1B, WDR7, ASPH, SPINK4, ITGA6, POSTN, BSG, CKS2, CD163, MAD2L1, PDZRN3, IGFBP5, CPVL, ABCB6, NINJ2, CD14, TMEM14B, PDGFRA,
ETS2, MAMLD1, TUBA4A, MS4A4A, TMSB15A, LPXN, IGF1, IMPA2, DHDDS, GSN, GLT8D2, TXN, RCHY1, REEP1, HLA-DRB6, SFRP4, TMEM14A, HLA-DMB, HMGB3, FAM162A, DPYSL2, PDGFRL, PBX3, SRP54, H2AX,
C1QA, CILP, GTF2H5, TPRKB, PSMD14, LSS, AOC3, QDPR, PIGR, IRF8, TPD52L1, NDN, CENPX, PPP1R2, PSMA6, ELL2, ELK3, CCL20, MT1F, RBM47, MFAP5, IKBKE, SORBS2, VWA1, ENPP2,
PMP22, APOBEC3B, HIGD1A, CHMP6, PRKCZ, CFH, PTS, HSPB6, NCAM1, MAP3K5, MPZL2, APOC1, HBB, SERPINA1, SLCO2A1, SDF4, ETFB, SQLE, CRISPLD2, NPC2, BIK, RBFOX1, TAGLN, STMN2, UBE2N,
SPRY1, RRAGA, SLIRP, CYTH1, CEP15, RHOBTB3, DHCR7, LPAR6, ECHDC1, INSIG1, CCR2, PHLDA2, BEX4, G3BP2, APOA1, MTARC1, ID1, CD177, HMGCS2, GSTA4, FBN1, CHIC2, NMU
